# ets 00000000 2008 ovarian cancer cells gof human gpl6244 gse21129 (part 1 of 2)

Organism: Homo sapiens
Source: Enrichr library TF-LOF Expression from GEO
Set type: genes differentially expressed after knockdown, knockout, mutation or overexpression of the named gene
Resource: http://www.ncbi.nlm.nih.gov/geo/

Up-regulated or higher (4714):
AAAS, AACS, AAGAB, AATF, ABAT, ABCA1, ABCA11P, ABCA13, ABCA3, ABCA7, ABCB1, ABCB11, ABCB5, ABCB6, ABCB7, ABCC10, ABCC2, ABCC3, ABCF3, ABCG1, ABCG2, ABHD14A-ACY1, ABHD14B, ABHD3, ABHD4,
ABHD6, ABL1, ABL2, ABLIM3, ABO, ABR, ABRAXAS1, ABT1, ABTB3, ACAD10, ACAD9, ACADM, ACAP2, ACAT1, ACBD5, ACBD7, ACD, ACE2, ACLY, ACO1, ACOT1, ACOT4, ACOT9, ACP1, ACP5,
ACSL1, ACSL3, ACSL4, ACSL5, ACTA2, ACTG1, ACTL6A, ACTN1, ACTN4, ACY1, ACYP1, ADAM10, ADAM15, ADAM17, ADAM19, ADAM23, ADAM9, ADAMTS1, ADAMTSL3, ADAMTSL5, ADARB1, ADAT1, ADAT2, ADAT3, ADCK1,
ADCK2, ADCY1, ADCY3, ADCY7, ADCY9, ADD2, ADD3, ADGRE1, ADGRE2, ADGRE3, ADGRF1, ADGRF2P, ADGRG1, ADGRG2, ADGRL1, ADH5, ADHFE1, ADI1, ADK, ADO, ADORA2B, ADPGK, ADPRS, ADRA1D, ADRB2,
ADSL, ADSS1, AFAP1, AFAP1L1, AFDN-DT, AFTPH, AGAP11, AGAP4, AGBL2, AGL, AGO1, AGO2, AGPAT5, AGPS, AGR2, AGTPBP1, AGTRAP, AHCYL1, AHNAK, AHR, AHSA1, AIDA, AIF1L, AIFM1, AIFM2,
AIG1, AIP, AJUBA, AK3, AK7, AKAP1, AKAP13, AKAP6, AKIRIN2, AKR1B1, AKR1B10, AKR1C1, AKR1C2, AKR1C3, AKR1C4, AKR1E2, AKT1, AKT3, AKTIP, ALDH18A1, ALDH1A1, ALDH1A3, ALDH3A1, ALDH3A2, ALDH3B2,
ALDH4A1, ALDH5A1, ALDH7A1, ALDH9A1, ALDOA, ALDOC, ALG13, ALG3, ALG9, ALKBH6, ALKBH8, ALOX12, ALOX12B, ALOX12P2, ALOX15B, ALOX5, ALOXE3, ALPK1, ALS2CL, ALYREF, AMBRA1, AMFR, AMIGO2, AMMECR1, AMOTL2,
AMPD2, AMPD3, ANAPC11, ANGPTL6, ANK1, ANKFY1, ANKH, ANKIB1, ANKLE2, ANKMY2, ANKRD10, ANKRD13C-DT, ANKRD20A11P, ANKRD20A4P, ANKRD20A8P, ANKRD22, ANKRD31, ANKRD9, ANKS1A, ANKS6, ANO10, ANOS1, ANP32E, ANTXR1, ANXA10,
ANXA11, ANXA3, ANXA4, ANXA7, ANXA8L1, AOX1, AP1G1, AP1G2, AP1S1, AP2A1, AP2M1, AP3D1, AP4B1, AP4E1, AP4S1, APAF1, APBA1, APBB2, APCDD1, APEH, APEX2, API5, APOBEC3A_B, APOBEC3C, APOL1,
APOL2, APOLD1, APOM, APOO, APOOL, APPL1, AQP3, AQP7P1, AQP9, AQR, ARAF, ARAP1, ARB2A, ARB2BP, AREG, ARF1, ARF3, ARFIP2, ARGLU1, ARHGAP1, ARHGAP11B, ARHGAP21, ARHGAP25, ARHGAP29, ARHGAP32,
ARHGAP35, ARHGAP42, ARHGAP5, ARHGAP5-AS1, ARHGDIA, ARHGDIB, ARHGEF10, ARHGEF12, ARHGEF16, ARHGEF2, ARHGEF3, ARHGEF4, ARID2, ARL14, ARL14EP, ARL17B, ARL3, ARL4D, ARL5B, ARL6IP1, ARL6IP6, ARL8A, ARLN, ARMC6, ARMC7,
ARMC9, ARMCX5, ARMCX6, ARMH3, ARMH4, ARNT, ARPC1A, ARPC1B, ARPC2, ARPC3, ARPC4-TTLL3, ARPC5, ARPC5L, ARRDC1, ARRDC1-AS1, ARSB, ARSF, ARSG, ARSI, ARTN, ARV1, ASAH1, ASAP2, ASB6, ASB8,
ASB9, ASCC2, ASH2L, ASIC1, ASMTL, ASMTL-AS1, ASNS, ASPA, ASPH, ASPHD1, ASRGL1, ASS1, ATAD2B, ATAT1, ATE1, ATF1, ATF6, ATF7IP, ATG10, ATG13, ATG16L2, ATG2B, ATG4A, ATG4B, ATG7,
ATG9A, ATL2, ATL3, ATOSB, ATOX1, ATP11B, ATP11C, ATP12A, ATP13A1, ATP13A3, ATP1A1, ATP1A3, ATP1B3, ATP23, ATP2B1, ATP2B4, ATP5F1A, ATP5F1B, ATP5F1D, ATP5F1EP2, ATP5IF1, ATP5MC3, ATP5MG, ATP5MGL, ATP5PD,
ATP6AP2, ATP6V0C, ATP6V0D1, ATP6V1C2, ATP6V1D, ATP6V1G1, ATP6V1H, ATP7A, ATP8B1, ATP9A, ATPAF1, ATPSCKMT, ATRN, ATRX, ATXN2, ATXN2L, ATXN7L3, AURKA, AXIN1, AXIN2, AXL, B3GALNT1, B3GALT5, B3GNT1, B3GNT2,
B3GNT9, B4GALNT1, B4GALNT3, B4GALT1, B4GALT3, BABAM2-AS1, BACC1, BAD, BAG1, BAIAP2L1, BAMBI, BANF1, BAP1, BARD1, BARX2, BASP1, BAX, BAZ1A, BAZ1B, BBOF1, BBS10, BBS2, BBX, BCAM, BCAR1,
BCAR3, BCAS3, BCAT1, BCCIP, BCDIN3D, BCKDHB, BCL11A, BCL2L1, BCL2L13, BCL7B, BCL9L, BCO2, BCOR, BDH2, BDKRB1, BDNF, BET1L, BEX4, BFAR, BFSP1, BHLHE40, BICD2, BID, BIRC2, BIRC5,
BIVM, BLID, BLM, BLNK, BLOC1S2, BLOC1S6, BLTP3A, BMAL1, BMI1, BMP3, BMP7, BNIP1, BNIP2, BNIP3, BNIP3L, BOLA1, BOLA3, BOP1, BORCS7-ASMT, BPNT1, BPNT2, BPTF, BRCA1, BRCC3, BRD3,
BRD8, BRIX1, BRK1, BROX, BSG, BSPRY, BST2, BTBD1, BTBD16, BTBD3, BTF3L4, BTG1, BTG2, BTN2A2, BTN2A3P, BTN3A2, BUD23, BZW2, C10orf67, C10orf88, C11orf58, C11orf68, C12orf57, C12orf75, C14orf93,
C15orf61, C17orf75, C18orf54, C19orf53, C1orf115, C1orf116, C1orf21, C1QBP, C1QTNF3-AMACR, C1QTNF6, C1RL, C1S, C21orf58, C22orf46P, C2CD3, C2CD5, C4orf46, C5, C5orf22, C6orf120, C6orf141, C8orf33, C8orf44, CA13, CA2,
CA5B, CAB39, CABLES1, CABLES2, CABYR, CACHD1, CACNB1, CACNG4, CADM4, CALB1, CALB2, CALCOCO2, CALD1, CALM3, CALML3, CALR, CAMK1D, CAMK2D, CAMK2G, CAMK2N1, CAMK4, CAMKMT, CAMSAP2, CAND1, CANT1,
CAP1, CAP2, CAPN2, CAPNS1, CAPNS2, CAPRIN1, CARD11, CARD16, CARD17P, CARD19, CARMIL1, CARNMT1, CARS1, CARS2, CASC2, CASK, CASKIN2, CASP1, CASP10, CASP2, CASP4, CASP6, CASP9, CAST, CASTOR1,
CAT, CAV1, CAV2, CAVIN2, CBFB, CBLB, CBR1, CBS, CBX3, CBX5, CBX6, CBY1, CC2D2A, CCBE1, CCDC112, CCDC117, CCDC122, CCDC136, CCDC146, CCDC149, CCDC150, CCDC169, CCDC183, CCDC191, CCDC24,
CCDC25, CCDC3, CCDC34, CCDC47, CCDC50, CCDC69, CCDC80, CCDC85B, CCDC85C, CCDC93, CCDC9B, CCHCR1, CCL20, CCL28, CCN3, CCNA2, CCNB1, CCNB2, CCND2, CCNE1, CCNF, CCNG1, CCNG2, CCNJL, CCNQ,
CCP110, CCSER1, CCT2, CCT5, CCT6A, CCT7, CCZ1B, CD109, CD151, CD200R1, CD40, CD44, CD46, CD47, CD55, CD63, CD68, CD82, CD83, CD9, CD99, CD99L2, CDA, CDC123, CDC14B,
CDC25C, CDC26, CDC27, CDC40, CDC42EP1, CDC42EP2, CDC42EP3, CDC42SE1, CDC73, CDCA7, CDCA7L, CDH1, CDH2, CDH3, CDIN1, CDIP1, CDK12, CDK13, CDK2, CDK5RAP1, CDK5RAP2, CDK5RAP3, CDK7, CDK9, CDKL3,
CDKL5, CDKN1A, CDKN2A, CDKN2B-AS1, CDON, CDS1, CEACAM5, CEACAM6, CEBPG, CECR2, CEL, CELA3B, CELF2, CELSR3, CEMIP, CEMIP2, CENPO, CENPP, CENPS-CORT, CENPT, CEP20, CEP41, CEP63, CEP70, CEP85,
CERK, CERKL, CERS2, CES2, CES4A, CETN1, CETN2, CFAP119, CFAP20, CFAP20DC, CFAP263, CFAP36, CFAP43, CFAP54, CFH, CFHR3, CFHR4, CFL1, CGAS, CHAF1B, CHCHD1, CHCHD10, CHCHD2, CHCHD3, CHD1L,
CHD4, CHID1, CHM, CHML, CHMP1B, CHMP2A, CHMP3, CHMP4B, CHN1, CHN2, CHRAC1, CHRFAM7A, CHRM3, CHST11, CHTF8, CHURC1-FNTB, CIAO2A, CIAO2B, CILK1, CIPC, CIT, CITED2, CIZ1, CKAP2, CKAP4,
CKB, CKMT1A, CLCA2, CLCN3, CLCN4, CLCN6, CLDN1, CLDN12, CLDN4, CLDN7, CLEC16A, CLGN, CLIC1, CLINT1, CLIP1, CLIP2, CLIP4, CLK2, CLK2P1, CLMB, CLMP, CLN6, CLN8, CLPTM1, CLPTM1L,
CLSTN1, CLTA, CLTCL1, CLTRN, CLU, CLUH, CMAHP, CMBL, CMC2, CMIP, CMKLR1, CMKLR2, CMSS1, CMTM1, CMTM6, CMTM7, CMTM8, CNBP, CNIH1, CNIH4, CNKSR3, CNN2, CNN3, CNNM4, CNOT1,
CNOT11, CNOT2, CNOT6, CNOT6L, CNOT8, CNPPD1, CNTN1, CNTNAP1, CNTNAP3B, CNTRL, COA5, COA6, COBLL1, COCH, COG3, COG4, COG6, COG7, COG8, COL12A1, COL17A1, COL1A1, COL4A1, COL5A2, COMMD2,
COMMD5, COMMD9, COPB1, COPG1, COPRS, COPS2, COPS3, COPS6, COPZ2, COQ2, COQ3, COQ4, COQ5, COQ7, COQ8A, COQ9, CORO1A, CORO1B, CORO2B, COTL1, COX10, COX15, COX5A, COX6B1, COX7B,
COX7C, COXFA4, CPD, CPE, CPEB2, CPLANE1, CPM, CPNE2, CPNE3, CPOX, CPS1, CPSF2, CPSF3, CPSF6, CPT1A, CPT1C, CPTP, CPVL, CR1, CRACDL, CREB3L2, CREBL2, CREG2, CRIM1, CRIP2,
CRIPAK, CRISPLD2, CRK, CRKL, CRLS1, CRMP1, CROT, CRSP8P, CRTAP, CRY1, CRYAB, CRYBG3, CRYL1, CRYZ, CS, CSDE1, CSF1, CSF2RA, CSMD3, CSNK1D, CSNK1G2, CSNK1G3, CSNK2A2, CSNK2A3, CSNK2B,
CSTA, CSTB, CSTF2, CTAGE8, CTBP1-DT, CTBP2, CTBS, CTCFL, CTDSP2, CTDSPL, CTDSPL2, CTH, CTLA4, CTNNA1, CTNNB1, CTNNBL1, CTNS, CTR9, CTSA, CTSB, CTSC, CTSD, CTSE, CTSF, CTSH,
CTSL, CTSO, CTSS, CTSV, CTTN, CTTNBP2NL, CUEDC2, CUL1, CUL4B, CUL9, CUTA, CUTC, CWC15, CWC25, CXADR, CXCL16, CXCL8, CXXC5, CYB5A, CYB5D1, CYB5D2, CYB5R1, CYB5R2, CYBRD1, CYC1,
CYCS, CYP1B1, CYP24A1, CYP2B7P, CYP2C18, CYP2E1, CYP2S1, CYP2U1, CYP4F11, CYP4F29P, CYP4F3, CYP4F30P, CYP4X1, CYP51A1, CYRIA, CYSRT1, CYTH1, CZIB, DAB2, DAG1, DAGLA, DALRD3, DAPK2, DAPL1, DAPP1,
DAXX, DAZ4, DBF4, DBI, DBN1, DCAF10, DCAF15, DCAF16, DCAF7, DCK, DCLK1, DCLRE1C, DCP1A, DCP2, DCTN4, DCTN5, DCTPP1, DCUN1D1, DCUN1D3, DCUN1D4, DCUN1D5, DCXR, DDAH1, DDIAS, DDIT3,
DDOST, DDX1, DDX10, DDX19A, DDX23, DDX24, DDX27, DDX28, DDX41, DDX42, DDX46, DDX49, DDX5, DDX52, DDX59, DDX6, DDX60, DDX60L, DECR1, DECR2, DEDD, DEFB1, DEFB106B, DENND10, DENND1A,
DENND1B, DENND2D, DENND3, DENND4A, DEPDC4, DEPDC7, DEPTOR, DERL2, DESI2, DET1, DFFA, DGKA, DGLUCY, DHCR7, DHDDS, DHRS1, DHRS11, DHRS12, DHRS2, DHRS3, DHRS7, DHRS9, DHRSX, DHTKD1, DHX29,
DHX33, DHX35, DHX38, DHX40, DHX8, DHX9, DIABLO, DIAPH2-AS1, DIMT1, DIP2A, DIS3L, DISP1, DISP2, DIXDC1, DKC1, DKK1, DKK3, DLAT, DLC1, DLD, DLGAP1-AS1, DLST, DMC1, DMD, DMKN,
DMPK, DMRT3, DMTN, DNAAF2, DNAAF3, DNAH12, DNAH2, DNAH5, DNAI3, DNAJA1, DNAJA2, DNAJB1, DNAJB11, DNAJB4, DNAJB5, DNAJB9, DNAJC10, DNAJC14, DNAJC16, DNAJC19, DNAJC21, DNAJC22, DNAJC25-GNG10, DNAJC27, DNAJC30,
DNAJC4, DNAL1, DNASE1, DND1, DNHD1, DNM1L, DNM3, DNMT1, DNMT3B, DNTTIP1, DOCK5, DOCK6, DOCK8, DOK4, DONSON, DOP1B, DPF2, DPH2, DPM3, DPP9, DPY19L1, DPYSL2, DQX1, DR1, DRAM1,
DRAP1, DRG1, DRG2, DROSHA, DSC2, DSE, DSEL, DSN1, DSTN, DTD1, DTL, DTWD2, DTX2P1-UPK3BP1-PMS2P11, DTX3L, DUOX2, DUS1L, DUSP10, DUSP11, DUSP14, DUSP4, DUSP5, DUSP5P1, DUSP6, DVL3, DYM,
DYNC1H1, DYNC1I2, DYNC1LI2, DYNC2H1, DYNC2I2, DYNLRB2, DYNLT1, DYRK3, DZIP1, DZIP1L, E2F4, E2F6, E2F7, EAF1, EAPP, EARS2, EBNA1BP2, ECD, ECE2, ECH1, ECHDC1, ECPAS, EDAR, EDC4, EEF1A2,
EEF1AKMT1, EEF1AKMT3, EEF1D, EEF1G, EEIG1, EEIG2, EFEMP1, EFHC1, EFHD2, EFNA1, EFNB2, EFR3A, EFTUD2, EGFLAM, EGLN3, EGR1, EHBP1L1, EHD4, EHF, EHHADH, EHMT1, EI24, EID2B, EID3, EIF1AD,
EIF1AX, EIF2AK1, EIF2AK3, EIF2B1, EIF2B4, EIF2B5, EIF2D, EIF3B, EIF3CL, EIF3F, EIF3J, EIF3K, EIF3M, EIF4A1, EIF4A2, EIF4A3, EIF4E3, EIF4EBP2, EIF4G1, EIF4G3, EIF4H, EIF5AL1, EIPR1, ELAC2, ELAPOR1,
ELF1, ELF3, ELFN2, ELL2, ELMO2, ELMO3, ELOF1, ELOVL1, ELOVL4, ELOVL5, ELOVL6, ELP5, EMC10, EMC2, EMC7, EMILIN3, EML2, EML4, EMP1, EMP2, ENC1, ENDOD1, ENO2, ENOSF1, ENOX2,
ENPEP, ENPP1, ENTPD6, ENTPD7, ENTR1, ENTREP1, ENY2, EPAS1, EPB41L1, EPB41L4A, EPB41L4A-AS1, EPB41L4B, EPDR1, EPHA2, EPHB2, EPHB3, EPHB4, EPHX1, EPHX2, EPM2AIP1, EPS8, EPSTI1, ERAP1, ERBB2, ERBB4,
ERCC2, ERCC5, ERCC6L, ERG28, ERLEC1, ERP44, ERRFI1, ERV3-1, ERVMER34-1, ESPL1, ESR1, ESYT2, ETF1, ETFA, ETFDH, ETFRF1, ETNK2, ETS1, ETS2, ETV4, EVA1A, EVI2B, EXO1, EXOC8, EXOSC10,
EXPH5, EYA2, EYS, F2R, F2RL1, F3, F8A3, FAABTP, FAAP24, FADS1, FADS2, FADS3, FAHD2B, FAM107B, FAM111B, FAM114A1, FAM120A2P, FAM120C, FAM13A, FAM13B, FAM149B1, FAM151A, FAM162A, FAM171A1, FAM180B,
FAM20C, FAM217B, FAM229B, FAM25G, FAM27B, FAM27E2, FAM32A, FAM43A, FAM53B, FAM53C, FAM76B, FAM81A, FAM86B1, FAM86B2, FAM86DP, FANCB, FANCC, FANCI, FANK1, FAR1, FAR2, FARSB, FAS, FASN, FASTKD5,
FAT4, FAXDC2, FBLIM1, FBLN1, FBLN5, FBN2, FBP1, FBXL2, FBXL3, FBXL5, FBXO11, FBXO16, FBXO17, FBXO28, FBXO3, FBXO33, FBXO34, FBXO36, FBXO44, FBXO45, FBXW11, FDFT1, FDPS, FDPSP2, FDX1,
FER, FER1L4, FERMT1, FERMT2, FEZ1, FEZ2, FFAR4, FGD1, FGD3, FGD4, FGF7P3, FGF9, FGFBP1, FGFR2, FGFR3, FH, FHAD1, FHIT, FHL1, FHL2, FHOD1, FHOD3, FIBP, FIG4, FIGN,
FIGNL1, FJX1, FKBP14, FKBP15, FKBP1A, FKBP2, FKBP3, FKBP4, FKBP9, FKBP9P1, FKTN, FLG, FLJ23867, FLJ30064, FLJ42022, FLJ42258, FLJ42627, FLJ44715, FLJ45248, FLNA, FLOT1, FLRT2, FLRT3, FLYWCH1, FMNL1,
FMR1, FN1, FNBP1, FNDC3A, FNDC3B, FNTA, FOLR1, FOS, FOSL1, FOSL2, FOXA1, FOXJ2, FOXJ3, FOXO3B, FOXP1, FOXP2, FOXRED1, FPGS, FPGT-TNNI3K, FRA10AC1, FRK, FRMD4B, FRMD5, FRMD8, FRMPD1,
FRS2, FSCN1, FST, FTL, FTO, FTSJ3, FUBP1, FUCA2, FUNDC2, FUS, FUT8, FXN, FXYD3, FXYD6, FYB1, FYN, FYRD1, FYTTD1, FZD10, FZD4, FZD5, G6PD, GAA, GAB1, GABARAP,
GABARAPL1, GABARAPL2, GABPB2, GABRA3, GABRA4, GABRE, GABRQ, GAD1, GADD45A, GAGE12D, GAL, GALE, GALM, GALNT11, GALNT14, GALNT3, GALNT7, GANAB, GARIN1B, GARNL3, GARS1, GAS2L3, GAS6, GAS6-AS1, GASK1B,
GATM, GBA1, GBE1, GBP3, GBP6, GCA, GCLC, GCLM, GCNT1, GCNT3, GCNT4, GDA, GDE1, GDF11, GDI1, GEMIN2, GEMIN4, GEN1, GET1, GFM1, GGA2, GGCT, GGCX, GHR, GID8,
GINM1, GINS1, GINS3, GINS4, GJA9-MYCBP, GJB2, GJB4, GJB5, GJB6, GK, GK3, GLB1, GLB1L, GLB1L2, GLCCI1, GLCE, GLE1, GLG1, GLI2, GLI3, GLO1, GLOD4, GLRX, GLS2, GLT8D1,
GLT8D2, GLTP, GLUD2, GLUL, GLYR1, GM2A, GMFB, GMPPB, GMPS, GNA12, GNA15, GNAI1, GNAI2, GNAL, GNAO1, GNAQ, GNB1, GNB2, GNE, GNG12, GNL1, GNPDA1, GNS, GOLGA2, GOLGA2P5,
GOLGA6L10, GOLGA7, GOLIM4, GOLM1, GOLPH3, GOLPH3L, GOSR1, GOT1, GOT2, GPALPP1, GPAT3, GPAT4, GPATCH1, GPATCH2L, GPATCH4, GPBP1L1, GPC3, GPCPD1, GPI, GPLD1, GPM6B, GPN1, GPN2, GPN3, GPNMB,
GPR107, GPR108, GPR135, GPR137B, GPR153, GPR176, GPR75-ASB3, GPR85, GPRC5A, GPRC5B, GPRC5C, GPS1, GPX1, GPX2, GPX3, GRAMD1C, GRAMD2B, GRAMD4, GRB10, GREB1L, GRHL1, GRHL2, GRHL3, GRIP1, GRK2,
GRK5, GRK6, GRK7, GSAP, GSDMC, GSDME, GSK3A, GSN, GSR, GSTO2, GSTT1, GSTT2B, GTF2A2, GTF2H2C_2, GTF2IRD2B, GTF3A, GTF3C1, GTF3C2, GTF3C3, GTF3C4, GTF3C5, GTPBP2, GTPBP8, GTSE1, GUCD1,
GUK1, GUSB, GUSBP1, GUSBP9, GZF1, H1-1, H1-3, H2AC12, H2AC14, H2AC15, H2AC4, H2BC12, H2BC14, H2BC6, H3-3B, H3-5, H3C4, H3C6, H3P6, H4C2, H4C5, HABP4, HACD1, HACD2, HACD3,
HACL1, HADH, HADHA, HADHB, HAPSTR1, HAUS4, HAUS7, HAUS8, HBEGF, HBP1, HCAR1, HCAR2, HCCS, HCFC2, HCLS1, HCP5, HDAC1, HDAC11, HDAC8, HDGF, HDLBP, HEATR5A, HEATR6, HEBP1, HECTD1,
HELZ, HEMK1, HEMK2, HERC1, HERC2, HERC3, HERC6, HERPUD1, HERPUD2, HES1, HES7, HEXB, HEXIM1, HEY2, HGH1, HGSNAT, HIBADH, HID1, HIGD1A, HILPDA, HIP1, HIPK2, HIPK3, HIRA, HIVEP2,
HIVEP3, HJURP, HK1, HKDC1, HLA-A, HLA-B, HLA-C, HLA-E, HLA-F, HLA-J, HLCS, HMCN1, HMG20A, HMG20B, HMGA2, HMGB3, HMGCL, HMGN1, HMGN3, HMGN4, HMMR, HNRNPA0, HNRNPAB, HNRNPC, HNRNPH1,
HNRNPLL, HNRNPM, HNRNPUL2, HOGA1, HOMER1, HOMER2, HOOK2, HOXA1, HOXA11, HOXB6, HOXB9, HOXD10, HOXD11, HPGD, HPRT1, HPSE, HR, HRAS, HRH1, HS1BP3, HS3ST1, HS3ST3A1, HS6ST2, HSBP1, HSD17B11,
HSD17B12, HSD17B3, HSDL2, HSF1, HSF2, HSF2BP, HSP90AA2P, HSPA1B, HSPA2, HSPA4, HSPA5, HSPA8, HSPA9, HSPB1, HSPB8, HSPD1, HTATIP2, HTATSF1, HTATSF1P2, HTR1D, HTT, HUS1, HUWE1, HYAL1, HYMAI,
HYPK, IAH1, ICA1, ICAM1, ICE1, ID2, IDH2, IDH3A, IDH3B, IDI1, IDNK, IER5, IFFO2, IFI27L2, IFI44, IFI44L, IFI6, IFIT1, IFIT3, IFITM1, IFITM3, IFNA5, IFT140, IFT172, IFT20,
IFT22, IFT25, IFT38, IFT46, IFT56, IFT81, IGBP1, IGF1R, IGF2BP1, IGF2BP2, IGF2BP3, IGFBP2, IGFBP7, IGKC, IK, IKZF2, IL17RA, IL18, IL18R1, IL1A, IL1B, IL1R2, IL1RAP, IL1RAPL1, IL1RN,
IL20RA, IL20RB, IL31RA, IL33R, IL4R, IL6ST, IL7, ILDR1, ILF3, ILRUN, IMMP1L, IMMP2L, IMMT, INF2, ING4, INO80C, INPP4B, INPP5B, INPP5D, INPP5K, INSIG1, INSIG2, INSR, INTS15, INTS4,
INTS8, IPO4, IPO7, IQCJ-SCHIP1, IQCK, IQGAP3, IRAK1, IREB2, IRF1, IRF2, IRF5, IRF6, IRF9, IRX4, ISCA2, ISCU, ISG20L2, IST1, ISYNA1, ITFG2, ITGA2, ITGA2B, ITGA5, ITGB1BP1, ITGB2,
ITGB5, ITGB6, ITGB8, ITPA, ITPKB, ITPR1, ITPR3, ITPRID2, ITSN1, ITSN2, IVD, JAG1, JAK1, JAK3, JARID2, JCAD, JKAMP, JTB, JUN, JUP, KANK1, KANSL1L, KARS1, KAT2B, KAT5,
KAT6A, KAT7, KAT8, KATNA1, KATNAL1, KATNAL2, KATNB1, KBTBD2, KBTBD6, KBTBD7, KCMF1, KCNAB2, KCNG1, KCNK1, KCNK2, KCNK5, KCNMB4, KCNQ1, KCNS3, KCTD1, KCTD10, KCTD7, KDELR2, KDELR3, KDM2A,
KDM5A, KDM5C, KDM7A, KHDC4, KHDRBS1, KHDRBS3, KHSRP, KIAA0040, KIAA0319, KIAA0930, KIAA1217, KIAA1614, KIAA1671, KIDINS220, KIF13B, KIF20A, KIF21A, KIF22, KIF23, KIF2C, KIF3C, KIF4A, KIF4B, KIFAP3, KIFC1,
KIRREL1, KIZ, KLC1, KLF11, KLF13, KLF4, KLF7, KLF9, KLHDC1, KLHDC2, KLHL12, KLHL13, KLHL15, KLHL24, KLHL3, KLHL5, KLK1, KLK10, KLK11, KLK13, KLK4, KLK5, KLK6, KLK7, KLK9,
KMT5A, KNTC1, KPNA1, KPNA2, KPNA4, KPNA6, KPNB1, KRCC1, KRI1, KRR1, KRT10, KRT12, KRT13, KRT15, KRT17, KRT23, KRT4, KRT6A, KRT6B, KRT6C, KRT8, KRT80, KTN1, KYAT1, KYNU,
L3HYPDH, LACC1, LAD1, LAMA1, LAMB3, LAMB4, LAMC2, LAMP1, LAMP2, LAMP3, LAMTOR1, LAMTOR4, LANCL1, LANCL2, LANCL3, LAPTM4A, LAPTM5, LARGE1, LARP4, LAS1L, LBH, LCLAT1, LCMT2, LCN2, LCORL,
LCP1, LDAF1, LDB1, LDHA, LDHB, LDLR, LDLRAD3, LEF1, LEMD1, LEPROT, LETMD1, LFNG, LGALS1, LGALS8-AS1, LGALSL, LGMN, LGR4, LHFPL6, LHX6, LIAS, LIF, LIG1, LIG3, LIMCH1, LIMK2,
LIN28A, LIN7C, LINC00173, LINC00339, LINC00467, LINC00471, LINC00518, LINC01620, LINC01963, LINC02693, LIPA, LIPG, LIPH, LITAF, LIX1L, LLPH, LMBRD2, LMLN, LMO4, LNPEP, LNX1, LOC100009676, LOC100049716, LOC100127972, LOC100128398,
LOC100128501, LOC100129518, LOC100129717, LOC100130015, LOC100130581, LOC100130927, LOC100130987, LOC100132832, LOC100133161, LOC100134868, LOC100287869, LOC100288142, LOC100288358, LOC100289637, LOC100289656, LOC100506127, LOC100506431, LOC100507033, LOC145757, LOC150776, LOC284837, LOC285074, LOC388796, LOC400464, LOC400657,
LOC400927, LOC401397, LOC440894, LOC441402, LOC441601, LOC441666, LOC442075, LOC541471, LOC554249, LOC642980, LOC643406, LOC644172, LOC645212, LOC646813, LOC653501, LOC654433, LOC654780, LOC727799, LOC727849, LOC728024, LOC728377, LOC728392, LOC728554, LOC728741, LOC728819,
LOC79015, LOC81691, LONP1, LONP2, LONRF1, LOXL2, LOXL4, LPAR1, LPAR3, LPAR6, LPCAT1, LPCAT2, LPGAT1, LPIN1, LPIN2, LPXN, LRAT, LRATD2, LRBA, LRP1, LRP10, LRP11, LRP1B, LRP4, LRP5,
LRP8, LRRC1, LRRC23, LRRC28, LRRC37A2, LRRC37B, LRRC42, LRRC58, LRRC59, LRRC61, LRRC70, LRRC74BNL, LRRC8A, LRRC8B, LRRC8C, LRRC8D, LRRCC1, LRRIQ1, LRRIQ3, LRRK2, LRSAM1, LSG1, LSM2, LSM6, LSR,
LSS, LTA4H, LTBP1, LTBP3, LUZP6, LY6D, LY6E, LY6K, LY75-CD302, LYPD1, LYPD3, LYPD6B, LYPLA1, LYRM1, LYSMD4, LZTS1-AS1, M6PR, MAB21L3, MACO1, MACROD1, MADD, MAF1, MAFG, MAGED1, MAGED2,
MAGOHB, MAGT1, MALL, MALSU1, MAMDC2, MAN1A1, MAN1A2, MAN1B1, MAN2A1, MAN2B1, MANBAL, MANF, MAOA, MAP1B, MAP1LC3B, MAP2K4, MAP2K5, MAP2K6, MAP3K1, MAP3K11, MAP3K12, MAP3K13, MAP3K14-AS1, MAP3K20, MAP3K4,
MAP3K8, MAP4K5, MAPDA, MAPK10, MAPK13, MAPK1IP1L, MAPK9, MAPKAP1, MAPKBP1, MAPRE2, MAPRE3, MAPT, MARCHF10, MARCHF4, MARCHF6, MARCHF7, MARCKS, MARK3, MARK4, MARS1, MARVELD1, MARVELD3, MAT2A, MATCAP1, MATN2,
MAU2, MB, MB21D2, MBD1, MBD2, MBIP, MBLAC2, MBNL2, MBNL3, MBOAT1, MBOAT7, MBP, MBTPS1, MBTPS2, MCCC1, MCCC2, MCF2L2, MCFD2, MCL1, MCM10, MCM3AP-AS1, MCM4, MCM8, MCTP1, MCTP2,
MCTS1, MDGA1, MDH1, MDM2, ME1, ME2, MEAK7, MECP2, MED1, MED10, MED12, MED27, MED28, MED30, MEF2A, MEF2C, MEF2D, MEGF6, MEGF8, MEIS1, MEIS2, MELK, MEMO1, MEP1A, MERTK,
METTL1, METTL16, METTL21A, METTL27, METTL2A, METTL2B, METTL4, METTL5, MFAP2, MFAP3L, MFF, MFGE8, MFHAS1, MFN1, MFSD1, MFSD2A, MGA, MGAT1, MGAT4B, MGAT5, MGC72080, MIA-RAB4B, MIB1, MICA, MICAL1,
MICAL2, MICB, MID1, MID2, MIDEAS, MIEF1, MIEN1, MIF4GD, MILR1, MINDY1, MINDY2, MINK1, MIR1287, MIR155, MIR17HG, MIR196A1, MIR198, MIR200C, MIR205HG, MIR21, MIR27A, MIR27B, MIR31HG, MIR622, MIR671,
MIR675, MIRLET7I, MIS18A, MISO1, MIX23, MKLN1, MKNK1, MKS1, MLH1, MLKL, MLLT1, MLLT11, MLLT3, MMAA, MME, MMGT1, MMP13, MMP14, MMP15, MMP16, MMP17, MMP19, MMP28, MMRN2, MMS19

Study: GSE21129
